# CPC019 VCAP 6H-BRD-K31706415-10.0

Organism: Homo sapiens
Source: Enrichr library LINCS L1000 Chem Pert
Set type: genes differentially expressed after treatment with a drug or compound
Resource: https://clue.io/

Up-regulated or higher (49):
- ADAM10 (ADAM metallopeptidase domain 10)
- ADH5 (alcohol dehydrogenase 5 (class III), chi polypeptide)
- AKAP13 (A-kinase anchoring protein 13)
- ARHGAP28 (Rho GTPase activating protein 28)
- ASRGL1 (asparaginase and isoaspartyl peptidase 1)
- ASS1 (argininosuccinate synthase 1)
- ATP11A (ATPase phospholipid transporting 11A)
- B9D2 (B9 domain containing 2)
- C5 (complement C5)
- CA12 (carbonic anhydrase 12)
- CBLL1 (Cbl proto-oncogene like 1)
- CCL25 (C-C motif chemokine ligand 25)
- CD40 (CD40 molecule)
- CENPN (centromere protein N)
- CPA4 (carboxypeptidase A4)
- CRY2 (cryptochrome circadian regulator 2)
- CYP2J2 (cytochrome P450 family 2 subfamily J member 2)
- DNAH9 (dynein axonemal heavy chain 9)
- DSG2 (desmoglein 2)
- DTL (denticleless E3 ubiquitin protein ligase adapter)
- DYNC2LI1 (dynein cytoplasmic 2 light intermediate chain 1)
- EP400 (E1A binding protein p400)
- FBXO9 (F-box protein 9)
- FRMPD1 (FERM and PDZ domain containing 1)
- GREM2 (gremlin 2, DAN family BMP antagonist)
- GRID2 (glutamate ionotropic receptor delta type subunit 2)
- IDH2 (isocitrate dehydrogenase (NADP(+)) 2)
- JUN (Jun proto-oncogene, AP-1 transcription factor subunit)
- MAIP1 (matrix AAA peptidase interacting protein 1)
- MNAT1 (MNAT1 component of CDK activating kinase)
- MPC2 (mitochondrial pyruvate carrier 2)
- MVB12B (multivesicular body subunit 12B)
- NAXD (NAD(P)HX dehydratase)
- NOTCH1 (notch receptor 1)
- PLXDC1 (plexin domain containing 1)
- PLXNA1 (plexin A1)
- RBM15B (RNA binding motif protein 15B)
- RFPL2 (ret finger protein like 2)
- RRP8 (ribosomal RNA processing 8)
- SIKE1 (suppressor of IKBKE 1)
- SLC22A1 (solute carrier family 22 member 1)
- SLC27A3 (solute carrier family 27 member 3)
- SLC3A2 (solute carrier family 3 member 2)
- SNCA (synuclein alpha)
- SPINK2 (serine peptidase inhibitor Kazal type 2)
- SSTR3 (somatostatin receptor 3)
- STX1A (syntaxin 1A)
- TRIM13 (tripartite motif containing 13)
- ZRSR2 (zinc finger CCCH-type, RNA binding motif and serine/arginine rich 2)

Down-regulated or lower (8):
- CACNA1I (calcium voltage-gated channel subunit alpha1 I)
- CD24 (CD24 molecule)
- DKK3 (dickkopf Wnt signaling pathway inhibitor 3)
- EED (embryonic ectoderm development)
- ITM2B (integral membrane protein 2B)
- MARF1 (meiosis regulator and mRNA stability factor 1)
- NPRL3 (NPR3 like, GATOR1 complex subunit)
- NRF1 (nuclear respiratory factor 1)
